Screen: Cell-essential genes in FaDu
Species: Homo sapiens
Database: BioGRID ORCS
Description: To identify gene hits at an FDR < 0.05, ORCS estimated FDRs for the CERES Avana dataset using customized gold-standard positive and negative sets of genes. The custom positive set included genes essential in at least 90% of cell lines in both the CERES Avana dataset (PMID:29083409) and the 10 lines included in Bertomeu et al. (PMID:29038160). The custom negative set included genes essential in zero cell lines from one of the two datasets and in <=10% of the other dataset.
Cells: FaDu (Hypopharyngeal Squamous Cell Carcinoma Cell Line)
Setup: Timecourse, 21 Days
Phenotype: cell proliferation
Library: Avana (CRISPRn, knockout, Cas9)
Format: Pool, negative selection
Genes scored: 17670
Analysis: CERES
Hit criterion: Score.2 (FDR) < 0.05
Study: Meyers RM (2017), PMID 29083409

Hits (1732):
SNRPD1 POLR2I CHAF1B BRF2 EEF2 WEE1 PSMD14 SMU1 TXNL4A RAN VPS25 PRPF19 BUB3 GINS2 SF3A1 CDC45 SRSF2 VCP PAFAH1B1 TBC1D3C PSMA1 CDC23 XAB2 MAK16 SS18L2
PSMA3 RRM2 CDC123 INTS11 PSMA6 SNRPB CCT3 CDK7 NARS1 POLR2L CDK1 EIF2S1 PSMB3 POLD3 POLR3A TRMT112 SBDS SNRPF NCBP2 SNRNP25 DYNLRB1 SARS1 FAU SNRNP200 AIRIM
RRM1 FARSB KPNB1 DDX49 POLR1C KIF18A DDB1 LSM2 ESPL1 ANKLE2 WDR7 SNRPE RSL24D1 RPS6 YJU2 CLNS1A TUBGCP2 POLR3H UTP4 HNRNPK SPOUT1 PSMD7 U2AF2 GINS1 POLR2J
KIF11 ETF1 TRRAP MTREX RACK1 WDR82 RPL18 WDR43 SOD1 GUK1 ATP6V0C URB1 CDCA8 UBE2M PSMA2 RNGTT TBC1D3H BUB1B CCT8 LRR1 PRPF8 SPC24 MED30 NUP85 RPP21
PSMB6 PFDN2 DDX10 PRPF31 DBR1 RPS9 NUDT21 PSMA4 SF3A2 LUC7L3 WDR75 HAUS1 POLE2 PSMB4 AURKB NEDD1 ATP6V1B2 PPWD1 SF3B4 COPS6 UTP15 RPL37 RPL4 NEDD8 PSMA5
CDC27 MIS18A DNM2 CDC16 RUVBL1 POLR2A DPAGT1 SF1 TRAPPC3 PSMB2 YARS1 MMS22L SPC25 SNRPD2 ALG11 WDR77 XRN2 RPS11 HEATR1 CDC73 INTS3 RPA3 RPL11 CHEK1 MCM5
RPS16 SRSF7 BUD31 DDX56 CKAP5 EIF3I TXN RPS29 WDR18 DDX54 EIF4A1 ISCU SNRNP35 SAE1 MAD2L2 SUPT6H GPN1 HSPA9 PCNA MASTL PSMD6 CIAO1 COPB1 RPL12 POLR3K
NUP133 SCAP ATP6V0B DTL MED11 CLP1 TUBG1 PELP1 PDRG1 ZMAT5 RFC2 CENPK ZPR1 TRNT1 ATP6V1F PES1 CHMP2A MCM7 TIMM10 CFAP298 CARS1 CLTC TSR1 RPS24 SF3B3
POLR1A GPN2 CHMP3 RPL24 SMC2 PPP2R1A DHDDS PSMC5 RPL23 POLR2B ABCE1 HSPA5 RNPC3 PDCD11 NUF2 LSM4 PRELID1 DTYMK TTC27 PRC1 ZMAT2 NCAPG PWP2 EIF3A SFPQ
PSMC3 TBCA NUS1 SEC61A1 TIMELESS COPA PPA1 RPS20 DHX37 MYC PTPN23 RRP12 RPL8 CDC37 CTCF DYNC1H1 ATP1A1 RPS8 SF3A3 NELFB COPS4 RCC1 HAUS5 XRCC6 PUF60
NUP43 AFG3L2 PAK1IP1 RMP64 CENPN RPA1 SNRNP70 FOXD4 NSF UBL5 PPP2CA ARL2 RPL19 SNAPC5 WDR12 POLR2E POLR2G CRCP CCT4 TOP2A NFS1 DDX41 KARS1 KIF23 RAD51
HARS1 SRP54 SYF2 QARS1 DNAJC17 RPL14 ELOB EIF3CL POLR3F SNRPA1 PPP1R10 BUD23 DDX47 PSMB5 AARS1 INTS9 ALG2 NUP93 DUT PSMG4 U2AF1 GTPBP4 SUPT5H SYS1 RPAP1
ZNHIT2 UTP20 RPL13 RFC3 YKT6 POLR1B NOP10 ALDOA ALG1 SDE2 THAP1 RPL5 PLK4 UBA3 TONSL CDC7 ERH EIF2B3 DYNC1I2 NOP58 CDK9 NOP56 CPSF4 LYRM4 MED8
COPS5 DHX8 RPS13 RPL10A RPS25 BIRC5 IARS1 RBM8A SEC13 XPO1 SAP30BP GINS4 EIF3B RPP40 NAE1 CHERP NOP9 MED26 MED4 CAPZB NCBP1 EIF5 TFIP11 USP36 ATP6V1A
DSN1 RPS14 HNRNPH1 RPS28 LSM8 UBTF WDR74 SRP72 POLR2D CCT2 SLC39A7 GGPS1 ARIH1 NXT1 CWC22 RPP14 UBE2N RPL7 GPN3 EXOSC6 SNU13 NIP7 METTL14 GSPT1 LSM3
NAA50 LONP1 DDX23 SRSF3 DDX55 PSMD13 TBCB SF3B5 RPE EXOSC5 TAF6 PSMD4 PRPF6 ZNF830 CIAO3 COPZ1 VPS28 RAE1 ATP2A2 RPL27 RACGAP1 RUVBL2 WBP11 DNAAF10 EIF3G
CSE1L ISY1 PSMD3 TRAPPC8 ELL EFTUD2 ILF2 SRP14 TOP3A SMC6 CHAF1A RPS19 EXOSC8 RPS3 METTL16 POLE SRBD1 CENPW YARS2 RPLP2 RPS15A TAF1C NOL9 PMF1 COPB2
HSPD1 DAD1 FBL TUT1 COPG1 RAD21 MCM4 CRNKL1 RBM22 PRPF3 NOL10 RFT1 PSMA7 RPAIN SEH1L WDR55 RPL27A SNAPC1 RPL17 FBXO5 PRELID3B TRAPPC11 RBM19 TOMM22 PPP1R8
MTBP ACTR8 ECD SENP6 NOC3L KIN CSTF1 PAM16 GRB2 MARS2 CHMP6 THOC7 LETM1 RPS18 MRPL33 CUL1 RPL3 ACTL6A NRBP1 AURKA CDT1 SYMPK LSM7 ANAPC2 LSM6
CDC20 PRMT1 NACA TUBB RABGGTA ATP6V1G1 MCM2 ARCN1 ECT2 ANAPC4 HSPE1 ELP5 TRIAP1 PPP1R11 CPSF1 ENO1 SMC3 EIF2B1 SRRM1 PHB1 RBBP5 CNOT3 RPL32 MED6 GTF2B
AFG2B GTF2A2 ELP3 PCBP1 RTF2 EMC3 CSNK2B RPL9 TRAPPC1 PPIL2 NOC4L PGD POP5 TAMM41 MCM6 PPAN PRIM1 CHMP5 IMP4 GTF2E1 PELO SSU72 NDC80 MED1 RPL7A
SLC7A6OS ELAC2 VARS1 ANAPC11 HSCB PLK1 RTCB DHX33 DONSON ELP6 RBBP6 TTK CINP TINF2 NPLOC4 EPRS1 IMP3 SACM1L INTS1 COPS3 NVL UQCRH THOC5 CPSF3 TBL3
SNW1 GNL2 DCTN3 WNK1 OSGEP PHF5A EXOSC10 POLD1 GRPEL1 IFITM2 NUP205 EXOSC2 PMPCB NCAPH2 RPL38 SLU7 LARS1 UFD1 POLR3B CCNA2 USP5 UPF1 CDIPT RBM17 C1D
RARS2 ESF1 NAA15 NUDC TCP1 NIFK KRR1 SDHD EIF1AD POLR2F PIK3C3 VHL DHPS HMGCS1 GALP UBR4 ZNF207 TARS1 ANKRD20A2P PSMD1 PRMT5 CCT5 PRPF4 PRPF38B NAT10
ABCF1 WDR3 SSRP1 ILF3 MRPL21 TACC3 COPS8 AHCTF1 TRAIP SNRPC MRPL43 HYOU1 RMI1 EXOSC4 NSA2 GEMIN6 MNAT1 TEX10 BMS1 PABPN1 SNIP1 ALG1L1P INTS5 PSMD11 BYSL
TBCD CHORDC1 PSMG2 TMED7 EEF1G SNAPC2 SMARCB1 CTDP1 DHX15 FCF1 NELFA RFC5 IARS2 CENPA SNF8 GTF2E2 H3C15 WDR5 PYROXD1 PAXBP1 SUGP1 TOE1 TARS2 MVK SF3B2
BRF1 UBAP1 CCNK CDC6 GRWD1 RPL37A RPL23A GEMIN5 RPP30 SPCS2 PRPF38A UPF2 CDC5L PPP4C BRD4 NOL6 CENATAC RSL1D1 PLRG1 RABGGTB MCM3AP RPN1 SHQ1 AHCY RBM14
BANF1 TANGO6 MCM3 PSMB7 ACTR1A MTPAP VMA12 DDX11 CENPP CHCHD4 MRPS21 SBNO1 TNPO3 SKIC8 FMC1-LUC7L2 SRSF11 MIS12 TICAM2 RPLP0 MRPS6 ARMC7 ZC3H18 CACTIN RIOK2 POLR2C
CUL2 GAPDH PPP1R2 BORA MRPL53 HJURP NAA20 TUBGCP4 TICRR H2BC11 SNRPD3 TRAPPC4 SRSF1 UBA2 PDAP1 TAF5 RPS17 RPL35 H2BC4 RBM39 TMA16 SGO1 PKM RBM28 ATP5F1A
EMC7 BOP1 POLR3C CRLS1 NDC1 DCTN6 PPIL4 IK ACTR6 MARS1 GAK DMAP1 RPP38 CPSF2 CSTF3 POLR2H AP2M1 CTNNBL1 EIF3H AP2S1 RPL36 VPS13D CHD4 SUPT16H RPL18A
RPS15 MPHOSPH10 INCENP POLR1E PSMD12 SUPV3L1 TUBA1C TAF1B AGAP6 SNRNP27 CIAO2B MVD PHB2 MRPL24 FARSA NRF1 ROMO1 TTI1 POP7 RAD17 KRI1 MED7 ANAPC1 PCBP2 WDHD1
SF3B6 NOB1 RPS12 OR4F4 ZNG1B SMG1 HGS CCDC174 SKP1 LSG1 RNMT TAF8 MED9 MED17 PI4KA POLD2 XPO5 GMPPB ATP6V1H HAUS6 EIF3E CDCA5 KANSL3 MRPL39 KRABD5
THOC3 EIF4G2 URI1 HAUS4 MAD2L1 ATP5F1B TOMM40 VIRMA RPL6 ACO2 STX5 ANAPC10 VMA22 GINS3 EXOSC7 VARS2 INTS14 NOP14 USP8 MDN1 SAP18 RPS27A MRTO4 PPP1R7 TMSB10
DHX9 NUTF2 PTCD3 HAUS3 NSMCE1 MRPS14 GCN1 SNRPG RPN2 TRAPPC5 POLA2 GTF3A TTF2 MRPL14 BANP SMN2 EIF3D PPP6C ATP5F1E CNIH4 GTF2H1 NOP2 NHP2 TAF7 EXOSC1
CYCS RPL31 KTI12 SMC4 UTP18 BRIX1 RBM25 NMD3 COPS2 IPO13 ORC6 CEBPZ TBCC INTS4 NOP16 DCTN4 RPTOR NUCB1 HAUS8 DIS3 FNTB PNKP EIF5A OR1D2 GARS1
TUBGCP6 GPS1 ERCC2 TARDBP PPME1 MTOR SF3B1 NLE1 ST20-MTHFS POLR2K USPL1 POP1 CTR9 FAM32A SPDL1 WARS1 H2BC13 DCTN5 ELP1 AQP7 RPA2 WDR70 HIRA ATP6V1E1 DARS1
CCDC86 PSMC4 EIF4A3 JAZF1 TMX2 DCTN2 MED18 ORC1 ATP5F1D RRS1 PKMYT1 LSM5 RANGAP1 HNRNPU DDX51 MRPL12 RPS27 TXNRD1 DPH3 IFITM3 DDOST TIPIN ACTR2 NSMCE3 NCAPD3
SET YJU2B PMPCA TSEN54 HNRNPM RPL26 UBE2L3 DCTN1 NUP160 MRPL16 HYPK PFDN6 CDK11A RRN3 IPO7 CCNH DDX18 SON FAM86B1 GPHRA UTP3 TNNT2 UBA52 UBE2I NELFCD
ZNF492 NUBP2 ATF4 LTO1 TOP1 C9orf78 NOL7 PLA2G10 NUP98 ZC3H8 SETD1A SNRPA POLR1H PREB RPS2 MZT1 LRPPRC GNB1L RAD51C ZNHIT3 EBNA1BP2 NOL11 OIP5 RPLP1 FIP1L1
DSCR4 PGS1 RBBP4 MRPL57 SPRTN ATP6V1C1 EIF2AK4 TERF1 CSDC2 PFN1 RAD9A MRPL4 KLC2 KCMF1 HNRNPC CNOT1 SRFBP1 ZBTB11 RBM48 ALG14 MRE11 COASY NAPA PABPC1 POLRMT
THOC1 UTP11 PSMC6 LCE1C TOPBP1 TUBGCP5 NRDE2 FAM25G MYADM PCID2 MYO1H MRPS12 RNF4 NXF1 MAT2A GTF2H4 RPS23 NDUFAB1 POLR3E NUBP1 EIF3M MRPL18 ESS2 EIF2B5 PSMG1
RPL34 KAT8 PSMC2 NUP107 STARD7 OTOP1 MEPCE GSDMA CIAPIN1 CENPT PPP1R15B TIMM23 SART1 RNPS1 CCND1 SARS2 INTS8 PC EIF3F THG1L TPR SNUPN AFG2A FLII MRGBP
NCAPH EXOSC3 RBMXL1 ZCCHC9 RPL29 SUMO2 TGS1 H2AX EARS2 NDUFS5 NELFE EIF2B4 NRBF2 RPSA ACTR10 EEF1A1 VPS4A MYBL2 H2BC6 EIF4G1 PCF11 MFAP1 TERF2 PDCD2 POU5F1B
EIF4E TIMM29 HINFP CHMP7 NOP53 TSPYL5 PAF1 TUBGCP3 PPY TPI1 NOC2L TMEM258 PTPA CMPK1 CENPH ELP2 UTP23 CHCHD1 ENY2 DNAJA3 TTC4 ALYREF NFYC CDC42 NMT1
WTAP MRPL55 ZNHIT6 TIMCC EIF2B2 PSMD2 RCL1 MMS19 CEP85 TFB2M NDOR1 POP4 ZNF253 CHMP1A RPS3A RBBP8 SMG5 PHAX HMGB1 MED22 DPPA5 NDUFB7 TSG101 SEC61G RANBP2
GTF3C6 SART3 METTL3 BTAF1 GFM1 NUP153 MRPL38 MRPL49 FEN1 GFER ADSL MRPL15 DNAJC8 RAB6A GGTLC2 SUPT4H1 PGPEP1 TTI2 OR7A17 SEM1 ZBTB17 GBF1 RPP25L IPO11 PTPMT1
DHX16 AK6 AATF HDAC3 MBTPS1 NBAS COQ2 RBM42 MRPL10 YRDC TPX2 OSTC CXXC1 MRPS25 BDP1 MYBBP1A XRN1 RPL15 DNAJC9 RBAK-RBAKDN ISG20L2 MRPL20 RPL36AL LENG8 PPIA
RPS7 HLA-C AURKAIP1 PCYT1A ATP5MF HAMP EIF4B AQR RGPD6 TSEN2 SLX9 NPAT MRPS24 PPIE KCNJ4 SPATA31A6 MYH9 SLC35G6 RIOK1 ORC3 CYB5R4 RPS5 CMTR1 BCLAF1 RPL7L1
EXOSC9 CPSF6 BUB1 PSMC1 KDM8 MRPL13 MED28 H3C11 GEMIN4 RRP9 EIF6 ATP5ME PRPF40A MOGS DDX27 ANAPC5 CEP131 RPF2 ZC3H3 GOSR2 POLR1F DENR PRORP RRP15 DDX39B
SRP68 VPS51 SKA3 DDX20 NLRP13 LRRC37B WDR86 KRTAP4-2 INS PNPT1 ATP6V1D CLPS EP400 MTG2 SCFD1 MIS18BP1 HSD17B12 XRCC5 ATP5F1C PSMG3 TP53RK FDX2 SASS6 ZNF468 SUGT1
INO80 BTBD9 ARFRP1 PSMB1 NCAPD2 TFDP1 SRSF10 FAM219A MCL1 EGLN2 COX5B EMC1 PRR5-ARHGAP8 TXNL4B PSME1 SLC35B1 MRPL34 GEMIN7 HMGN2 RPL17-C18orf32 MED10 KRTAP5-7 CENPO H2BC14 NOM1
ARID3A COPE DDN CFL1 RPAP3 TP63 CENPC GOLGA8K ZNF24 IPO9 RPRD1B CYC1 GMPS PLEK OLFML3 SNAPC4 HAPLN2 SPCS3 TKT GTF3C2 USP37 SNRNP48 HNRNPL COX17 SLC9B1
GATA3 COG3 DHFR STAT5A ACIN1 EEF1B2 ZFP69B CALCA FADD YBX1 ASNS INTS15 AARS2 SPDYE1 LTV1 PYM1 NCAPG2 SOCS3 OR11H1 PISD ECT2L CCNB1 CCT7 MRPS7 CDC40
VPS72 DDX59 ATL2 PTDSS1 EIF1 SRP19 RFC4 SGF29 QRSL1 USP39 SERBP1 RFFL GTF2A1 DMRTA2 CENPE WDR24 AKIRIN2 SLC4A5 ZNF559 PGAM1 VRK1 TFAM NOL12 SRP9 MRPS23
PRKRA NOTCH2NLA TAF1A VMP1 PWP1 TRNP1 TIMM13 CCT6A NUP214 KEAP1 NPB ZSCAN20 SDAD1 NHLRC2 TMEM127 DOHH INO80B MRPL40 DR1 TIPRL WDR33 SMNDC1 HECTD2 ZBTB35 YPEL1
ATP5MG MRPL27 PRRC2A FTSJ3 HOXD13 RPL28 OR10C1 UROD GJA3 TOMM20 CDC42SE1 RRP1 VPS18 ASH2L U2SURP SMG6 ZER1 DHX29 ZNF254 POLR3D YY1 PPP1CB ATP5PB COG2 CNN2
GTF3C1 GMNN PSMD8 PPIL1 MRPS11 ELOC RARS1 OXA1L CDK2 KANSL2 TMED2 SLC35G3 BTF3 TPT1 TIMM44 GLRX5 SMUG1 INTS7 WDR46 MRPL3 UCHL5 AGAP5 GPR17 MAGOH LRRC37A3
MRPS18C DAP3 JHY NSL1 CWC25 SSBP3 DGCR8 MICOS10 GPC2 ADAT3 NUP88 MRPL22 PPARGC1B NOS1AP LTBP3 ERCC3 PPP1R12A MRPL19 UQCRC2 TAF1D NOL8 PDE4DIP CCAR1 IFT70A TTC1
REXO2 DCAF6 LSM11 SLC35C1 BHMT2 FRG2C C19orf53 RNF20 MT1G KDM2A SLC2A1 MRPL32 NSMCE2 RUMY2 MRPS5 PRSS50 TWNK SRRT TAF10 STRN EFL1 SMAGP MCRS1 EIF2S2 NDUFB4
STRAP TCOF1 COX7C SPTLC1 HAPSTR1 VPS33A FARS2 POTEG METAP1 MRPL28 SLC25A10 RPS21 ATP1B3 NDUFB9 TELO2 SEC16A ANAPC13 GTF2I SFSWAP ACTR1B SNAPC3 AKR7A3 GSTT2B H3-3A GNL3
RTRAF TAF2 OR5K2 NPM1 MT2A LCE3C YEATS2 ORC5 WAC LCMT1 LCE2A CD2BP2 COA7 STX4 DIMT1 MAU2 POTEH STX18 TSEN34 GUCA2A MCMBP BAG2 LTB4R2 KNL1 H2AC13
CD5 TEF H3C1 ARF4 SPRR2G SURF6 SIN3A MTRNR2L1 NUP62 CRIPTO ISCA2 TBCE TUBB8 PTCD1 UTP6 H2AC12 NGDN VPS41 RAD51D DDX42 UQCRB GAR1 ZNF574 REV1 FRG2
SSBP1 RAB7A MRPL17 NDUFA2 UBQLN4 GTF2H2C SOX15 CAND1 LIN54 FNBP4 SDHAF2 RRP7A NFYB WDR25 RMP24 PNN HCRTR1 CHMP4B SKP2 XRCC3 C7orf25 MRPS10 DPY30 ANKS6 ARGFX
CA9 KCNA10 DUXA EMC4 COX6C C1orf52 PSD4 ZNF407 HS6ST1 NUDCD3 EP300 MRPL45 ZNG1C RNF8 URB2 DNAJA1 SNRNP40 YEATS4 ATR DPY19L2 EPN3 RPS19BP1 TLN1 NDUFAF8 MRPL51
MAD2L1BP MRPL41 UQCRFS1 GTSE1 NUCLEOLIN TBC1D3B DCLRE1B SEPHS1 OR1E2 CHTF18 CCNL1 ETFB TRMT5 LSP1 MRPL35 NDUFB3 METAP2 DDX1 ASF1B ATRIP NKAPD1 H2BC18 RGP1 SLC39A5 H2AC8
PNO1 PSAT1 ZNHIT1 MRPL54 CCNC CHTF8 MRPS9 CDC26 SLC71A1 GADD45GIP1 SCD GRP BAP1 GOLGA6L6 NUP54 CDRT15P3 HES2 WDR54 PRCC BUD13 FNTA TMEM64 KIF14 TSC2 NDUFS2
CSDE1 729574 CLK2 ZNF687 DBF4 LCE1B SFR1 NSUN4 NOTO CPNE7 COG4 SMG7 ABHD11 VEZT RTF1 FDPS NAA25 CAMLG ANLN OR4C6 ANKRD18A USP10 UTP25 KLHL11 CEP192
ZNF14 MED27 ZNF202 HMGCR DPPA2 CREBBP METTL17 PPRC1 MED21 SINHCAF H3C13 NFATC2IP LAIR1 USP6 MOCS3 DPH6 ACTB STRIP1 ZNF816-ZNF321P RCC1L GTF2F1 CBLL1 SNRPB2 DDX6 RSRC2
ING3 LAMTOR4 MTRNR2L8 BCAS2 SDC1 CCDC144NL BARD1 IDI2 SGCE MRPS16 GPATCH8 HSPE1-MOB4 KMT2D PARS2 KANSL1 LYPD2 LAMTOR2 NPIPB5 NCOA4 CACNB3 ACTR5 CDK12 THEM5 H2AC6 NAA35
LINC03124 RPL30 RPAP2 PNISR ZNF771 FGF10 RBM5
